# DBH_KO_GDS4324_362_mouse_Embryonic heart E10.5

Organism: Mus musculus (genes given as human orthologs)
Source: Harmonizome dataset GEO Signatures of Differentially Expressed Genes for Gene Perturbations
Set type: gene perturbation
Association: gene-gene associations by differential expression of gene A following perturbation of gene B
Measurement: gene expression by microarray

Increased expression (227):
ABCA2, AGAP1, AGTR2, ALDH16A1, ANGPT1, AOAH, AQP2, ARSA, ASB18, ATP13A1, ATP5MC2, ATP8B3, ATXN1, BCL3, BEX3, BNIPL, C1QTNF3, CACYBP, CAPN9, CCDC25, CCDC93, CCER1, CCKAR, CD177, CD3E,
CD70, CDX2, CELSR3, CENPE, CEP19, CERT1, CETN2, CHIC1, CHRNA5, CHST12, CIT, CLDN10, CLEC5A, CMAS, CMPK2, CNGA2, CNTNAP1, COPG2, COX15, CPT1A, CTCF, CTU1, CUL7, CYP2C18, CYTH2,
DHX16, DICER1, DKK4, DLX1, DMKN, DNAH1, DNAJC13, DNAJC24, DNMT1, DOCK7, DUSP14, EDN3, EIF3C, EIF3D, EIF3K, ELOVL1, ENY2, EPB41, ETV2, EXD2, FARP2, FARSB, FCAMR, FEZ1, FGF10,
FGF20, FGFBP1, FIG4, FOXI1, FRYL, FXYD7, GATA2, GDF11, GDPD5, GFM1, GFOD2, GIPC3, GKN1, GPR162, GPR87, GRAMD2B, H3C8, HAUS3, HBE1, HDLBP, HGF, HHIP, HIPK1, HOXB1, HYAL3,
IL18, IL38, ILF3, IRX3, ITIH4, KCNA1, KCNK4, KDM5D, KIF3B, KIF4A, KIF5B, KLHL11, KLK4, KRTAP13-1, KRTAP4-3, KY, LCLAT1, LEP, LHCGR, LRG1, LZTFL1, MAGEH1, MAGIX, MAL2, MAP2K5,
MAP3K12, MAP3K21, MATN1, MECOM, MED14, MED28, MEP1A, MMP3, MND1, MOGAT1, MORC4, MOSPD1, MPP2, MRPL18, MS4A7, MSANTD4, MTFR2, MYF5, MYOD1, MZF1, NBR1, NDUFAF1, NEUROD1, NEUROD4, NGB,
NGF, NRSN1, NT5M, NUP85, OASL, OMA1, OPN4, OPRM1, PAX7, PHF20, PIGR, PMFBP1, POFUT2, POU4F3, POU5F1, PPL, PSD3, PTPN22, RAB3IL1, RAP1GAP, RBP7, RESP18, RGR, RHOC, RNF43,
RXYLT1, S100A13, SALL3, SELE, SERHL2, SERPINA5, SERPINB11, SH3GLB1, SHROOM1, SLAIN1, SLC18A3, SLC26A7, SLC39A1, SMARCA2, SMPD2, SNAI1, SNF8, SNX20, SPATA4, SPDEF, SRPX, SRSF4, SSTR1, STAG1, SYNGR4,
SYNPR, TAC1, TAF7L, TCF21, TEKT2, TIMP2, TMED6, TMEM208, TP53BP1, TRAFD1, TRIM26, TRIM6-TRIM34, TRPV4, TSLIG3A, TSSK1B, UNC13B, UPF3B, UQCRFS1, USP48, USP9Y, VWF, WASF3, ZFP92, ZFTRAF1, ZMYND11,
ZNF235, ZNF865

Decreased expression (252):
SAMD4B, TXNDC9, ATCAY, ABCC9, DPH2, KCNA2, DAPP1, EIF3B, ZFYVE19, KRIT1, THRA, GCNT3, IRAK1, SLC2A2, IARS2, CACNA1B, CTH, EMB, GCKR, RACGAP1, ATP5PO, CER1, FOXN4, ITIH1, AP3B1,
PACS1, TRAPPC3, GGT1, AFM, AGL, DDX51, CD86, CSGALNACT2, PPM1M, STXBP4, TRIT1, KCNK10, CDC7, NDE1, SLC17A2, PHB1, RPS26, NOP56, RASSF3, CSF3, EVA1C, NTN4, CFLAR, MTMR14, CABP7,
TBR1, ARPC5L, OR5D16, KDM5C, F13B, SCRT1, MRPL40, MAGEB1, MEIG1, UBE2D4, DUS1L, ODF2, ACTRT2, PRKACA, NOG, UGT2B10, OR6A2, MOBP, ATP6V1C2, APOC4, IGDCC4, CORT, PAH, MRPL48, WWOX,
FAM81A, HAS1, EEF1A2, TMEM184C, OR13J1, FBXO15, GDF2, MED23, ARL5A, BBS9, GBX2, SULT1E1, BLZF1, PBLD, AKIRIN2, OSGEP, FAM3D, CLEC4C, STEAP4, CD320, VTA1, CRIPT, HPGD, FTSJ3, MMD2,
EVPL, NDUFV1, IMMP1L, NEU2, CTSE, GFUS, ZFAND2B, PRDM4, CSPG5, KRTAP3-3, MRPL16, CCPG1, PRSS21, CHGA, PKP1, BAX, TAF13, CDH23, MCF2, VGLL1, DPEP3, OSBPL2, RPL4, IL5RA, ADCY2,
FSTL1, SFRP5, SPO11, KRT15, HCLS1, DOC2B, POU2F3, NPHS2, GABARAPL2, MUC5B, PCDHB2, DDX3Y, SLC5A9, MMP7, C9, CEP295NL, ZFP64, WSB2, CCR4, MAGEA11, ODAD1, COL5A3, GOT2, ACOD1, SDS,
FLOT1, PMPCA, TFCP2, TECTB, KBTBD2, YARS1, GSTA5, LYPLA2, NPRL2, RAVER1, MSTO1, PNLIPRP1, DSC1, TCL1A, C2, DRG1, FAM32A, RMND5A, CLDN18, PARP2, FGG, PCDHAC1, IGFBP1, ARMCX2, SPIB,
INTS3, HTR1D, ABCA4, FRAT1, MC1R, OC90, SEMA4A, GDF3, SLC1A2, ABO, PIGC, MRPS33, NLN, INS, LRP1B, PAIP2B, SEC24C, TOP3A, EN2, FLT3, APOF, PLS3, SUCNR1, C6, ANAPC7,
ENTPD2, RPL13, COMMD5, MAP1LC3B, AZI2, GPR65, BBOX1, APOM, TRAM1L1, IL36B, KCNJ10, ADAM23, ARHGEF12, HOXD12, CIMAP1A, TMEM242, USP26, DYSF, YEATS4, COX4I1, RHOV, CNNM1, CA5A, SERPINA10, NTRK2,
RPIA, PTGDR2, TAB1, ENAM, CDH15, SCN7A, PTF1A, EDC4, CD40, ANXA13, RNPS1, S100A3, CREB3L3, TBPL1, FOSL2, BCO2, ACOT1, TRAT1, KNG1, SOX14, PPEF2, CD163, TMC2, HMX3, B3GALT5,
IGFBP4, PJA2

Study: GDS4324
Link: http://www.ncbi.nlm.nih.gov/geo/query/acc.cgi?acc=GDS4324
